Gene list: NMUR2 knockdown 96h HT29
Species: Homo sapiens
Database: Enrichr library L1000 Kinase and GPCR Perturbations
Set type: genes differentially expressed after knockdown, knockout, mutation or overexpression of the named gene
Resource: https://clue.io/

Up-regulated or higher (300):
A4GNT, ADAM22, ADARB2, ADI1, AIF1, AKAP1, AKAP11, ALDH8A1, AMT, ANKRD40, APEX2, APOE, ARHGEF2, ASIC3, ASL, ATN1, ATP5F1C, ATP5PF, ATP6AP2, ATP6V1D, ATXN2L, ATXN8OS, AVPR1A, B2M, BABAM2,
BCAS2, BCS1L, BFAR, BICC1, BMP6, BPNT2, BTG3, C14orf93, CACNA2D1, CCL25, CCR10, CD47, CD9, CDH15, CDKL5, CFLAR, CHD7, CHST5, CIAO1, CLCN3, CLEC1B, CLPX, CNPY2, CNR2, COL19A1,
COL4A1, COLEC10, COQ6, CREB5, CRYGB, CYLD, CYREN, DAGLA, DDX28, DDX50, DGUOK, DHX16, DIAPH2-AS1, DIRAS2, DLX4, DMAC2L, DNPEP, DOP1A, DRC3, DSTN, DSTYK, DUSP1, E2F6, EBNA1BP2, EBP,
EFCAB6, ELAC1, ELOVL5, EMILIN2, EML2, ENDOU, ETAA1, ETS1, F2RL2, FAAP24, FAM120C, FARP1, FASTKD2, FGF16, FGF22, FGF9, FIG4, FKBP5, FOXD3, GABRA6, GCA, GCNT4, GDF10, GEMIN6, GFOD2,
GIN1, GJB5, GNAI1, GNAT2, GNB5, GRIK3, GSTZ1, GTF2H4, GUCY2D, H3C12, H4C4, H4C8, HAO2, HDAC5, HDAC9, HLA-C, HNRNPM, HOXA3, HOXC5, HSPBAP1, IFI44L, IFNA7, IKZF2, IL10RB, IL12A,
ITIH4, KCNJ15, KIAA1661, KIR2DS4, KL, KLHL12, KLK8, KMO, LAMA3, LATS1, LGALS13, LHPP, LINC00652, LIPA, LOC100127972, LOC100131532, LOC100506162, LOC100507164, LOC257152, LOC339290, LOC57399, LRRC3, LSM14A, MAS1, MBTD1,
MEAK7, MED17, MED18, MED31, METTL25B, METTL3, MID1IP1, MMRN2, MPL, MRPS12, MS4A4A, MSL3, MTAP, MUSK, MVP, MYLK, NAT9, NCF1C, NCF4, NDUFAF4, NGF, NME1, NOP16, NPTN, NPVF,
NUDT7, OR10H2, OR10H3, OR12D3, OR52A1, PAF1, PALB2, PARP4, PCDHGA1, PCSK5, PERP, PHC1, PHLPP1, PI4K2A, PITPNB, PLA2G5, PLCB1, PLSCR1, PMFBP1, PNPLA4, PNRC1, POLM, POSTN, POU3F3, PPP1R9A,
PRELP, PRKCE, PSKH1, PSMD9, QTGAL, RAB6B, RAB7A, RAD54B, RALGDS, RASSF2, RBM12B, RBM3, RBM6, RESF1, REV3L, RFX1, RFX3, RGS7, RING1, RNASET2, RNF13, RNF220, ROBO3, RPL4, RPL7A,
RPS6KA6, RTRAF, SCAND2P, SCPEP1, SCUBE3, SEC14L3, SECISBP2L, SEMA4F, SERPINB10, SERPINB8, SERPINE1, SIGLEC1, SIGLEC6, SIGLEC7, SLC19A4P, SLC1A7, SLC2A9, SLC35A5, SLC38A10, SLC50A1, SNCB, SP110, SPATA31F2P, SPATA6L, SPG11,
SPIDR, SPN, SPOCK2, SPRR1A, SS18L2, STAB1, STX10, STX4, SULT1B1, TACR1, TAF12, TAOK2, TBC1D5, TEX261, TIMM50, TMEM147, TMEM151B, TMEM184B, TMT1A, TNFRSF4, TNNI1, TNR, TOM1, TOP3A, TPM3,
TRAK1, TRHR, TRIM46, TRMT112, TUB, TWNK, TXLNA, UBC, UBFD1, USP29, UTP6, VAMP4, VPS8, WRN, XRCC2, ZGPAT, ZMYM2, ZMYND11, ZNF132, ZNF224, ZNF280A, ZNF391, ZNF550, ZNF638, ZSCAN18

Down-regulated or lower (300):
ACADL, ACSL1, ACTR6, ADAM20, ADAM3A, ADCY8, ADNP, AGFG2, AGL, AKAP17A, ALG3, ALG6, ALS2CL, ALX3, ANK1, ANKH, ASMT, ATF5, ATP8A1, BACH2, BBS9, BCAP29, BEX3, BTNL3, BTRC,
BZW2, C10orf88, C17orf75, C5, CACNG5, CD40LG, CDC50A, CDH20, CDK19, CDR2, CDX4, CENPC, CEP104, CHAF1B, CHRNA4, CINP, CLCC1, CLCN1, CLDN4, CLSTN1, CLSTN3, CNGB1, CNN1, COCH, COL5A3,
CPLX2, CPNE7, CPT1A, CPTP, CRMP1, CSNK1G3, CST6, CXCR3, CYP26B1, CYP2U1, DAZL, DDAH1, DDX23, DDX31, DENND2D, DFFB, DGCR5, DLX6, DNAJC13, DNAJC16, DPY19L1, DRD3, EBF2, ECHDC3, EDAR,
EEF1AKMT2, EFNA2, EGF, EIF1AY, ELF1, EPB41L1, ERBB3, ESPN, EXOC7, EXT2, F7, FAAH, FAM13B, FAM89B, FBXO3, FHL5, FOXA2, FOXL1, G3BP2, GCC2, GDNF, GMEB2, GPAA1, GPR132, GPR153,
GPR20, GPR25, GPR6, GRHPR, GRK4, GSTM2, H2AJ, H2BC15, HAUS7, HCN2, HEBP1, HLA-DQB1, HLA-DRB6, HMGB3, HNF1A, HNMT, HPX, HTR2C, IARS2, IFNA6, IGSF1, IGSF9B, IL22, IL33, IL3RA,
IQSEC2, ITPK1, JUNB, KAZN, KCNE5, KCNQ4, KDM4B, KDM4D, KHDRBS1, KPNA6, KRT3, KRT37, LAMA1, LGMN, LIN7A, LINC00588, LRCH1, LRRC14, LYL1, LYPD1, MAN1A2, MAPKAPK3, MDFIC, METRN, MKRN7P,
MMP24, MPIG6B, MRPS2, MTERF1, MUC6, MXRA8, MYC, MYLK3, NADK, NADSYN1, NCKAP1, NCOA6, NCOR2, NEK1, NELL1, NPAS2, NPFF, NPPC, NR2C2, NRF1, NSL1, NUMA1, NUP93, OBP2A, OGA,
OGDHL, ORC5, OTUD7B, PAOX, PARP1, PARVB, PAX5, PBRM1, PDX1, PEX6, PGAP6, PGK2, PIK3C2B, PIP4K2C, PIWIL2, PKD2L1, PKLR, PNP, POLR2I, POM121L9P, PON1, POU3F4, PPP1R17, PRCP, PRDM16,
PRMT2, PROS1, PSMD12, PTGES, PTGES2, PTPN21, PUS7, PYGO1, RAF1, RBM17, RCHY1, RDH5, RECQL5, REST, RHBDF1, RHBG, RITA1, RMI1, RND1, RND3, RPH3A, RREB1, RRP1B, S1PR2, SCCPDH,
SCLY, SCMH1, SCN1B, SCNN1G, SEPTIN11, SETDB1, SF3B3, SLC11A2, SLC19A3, SLC5A6, SLC6A2, SLC75A1, SLCO1B1, SNRNP25, SORBS1, SOX1, SPACA1, SPAG5, SPANXC, SPATS2, SPIN1, SPON1, SRRT, SRSF3, SSTR3,
STAT5B, STIM1, STXBP2, STXBP6, SUPT16H, SURF2, SVEP1, TAF9, TBC1D2B, TBC1D30, TES, TLE1, TLK2, TLL2, TMCC1, TMEM106C, TNS4, TOMM34, TONSL, TP53BP2, TRPC7, TSSK1B, TTC13, TTC21B, TTC9,
TUBD1, TXNRD2, UBTF, UIMC1, UNC13A, USO1, USP32, USP46, UTP3, VDAC3, VPS13C, VSX1, WDR55, WNT7A, WNT8B, WRAP73, WRNIP1, ZDHHC17, ZNF212, ZNF248, ZPR1P1, ZSCAN32, ZSCAN5A, ZWINT, ZZZ3
